Gene list: LJP005 MDAMB231 3H-pelitinib-10
Species: Homo sapiens
Database: Enrichr library LINCS L1000 Chem Pert
Set type: genes differentially expressed after treatment with a drug or compound
Resource: https://clue.io/

Up-regulated or higher (31):
- HSPA1A (heat shock protein family A (Hsp70) member 1A)
- PPBP (pro-platelet basic protein)
- OSER1 (oxidative stress responsive serine rich 1)
- BPIFA1 (BPI fold containing family A member 1)
- DNAJB1 (DnaJ heat shock protein family (Hsp40) member B1)
- HSPA6 (heat shock protein family A (Hsp70) member 6)
- DENND1B (DENN domain containing 1B)
- FDFT1 (farnesyl-diphosphate farnesyltransferase 1)
- IL1R2 (interleukin 1 receptor type 2)
- ANPEP (alanyl aminopeptidase, membrane)
- INSIG1 (insulin induced gene 1)
- IDI1 (isopentenyl-diphosphate delta isomerase 1)
- SHC1 (SHC adaptor protein 1)
- HMOX1 (heme oxygenase 1)
- LDLR (low density lipoprotein receptor)
- MUC5B (mucin 5B, oligomeric mucus/gel-forming)
- E2F2 (E2F transcription factor 2)
- HMGCS1 (3-hydroxy-3-methylglutaryl-CoA synthase 1)
- ASS1 (argininosuccinate synthase 1)
- KIF14 (kinesin family member 14)
- SPP1 (secreted phosphoprotein 1)
- TMT1A (thiol methyltransferase 1A)
- HMGCR (3-hydroxy-3-methylglutaryl-CoA reductase)
- NFKBIA (NFKB inhibitor alpha)
- RGS2 (regulator of G protein signaling 2)
- HSPH1 (heat shock protein family H (Hsp110) member 1)
- HLA-DQA1 (major histocompatibility complex, class II, DQ alpha 1)
- CA12 (carbonic anhydrase 12)
- FTH1 (ferritin heavy chain 1)
- CRELD2 (CRELD disulfide isomerase 2)
- PDIA4 (protein disulfide isomerase family A member 4)

Down-regulated or lower (49):
ALCAM, IDS, IER3, SELENOP, TNFRSF11B, BMP4, PLAGL1, CD44, AREG, MAP1B, FZD7, S100A7, ELP1, EREG, FHL1, HOXB2, F2RL1, TSPAN12, SST, MAP7, DUSP4, CD36, PHACTR2, DPT, CA2,
ADRB2, SASH1, CD47, PRKCH, SDC2, TNFAIP8, TPD52L1, DSP, STEAP1, IGFBP5, MAN1A1, DPYSL3, AHR, LEF1, HES1, PHLDA1, PERP, DUSP6, TIPARP, MYC, WWTR1, CPE, TMEM45A, RGS5
